Organism: Homo sapiens
Source: Enrichr library Disease Perturbations from GEO
Set type: genes differentially expressed in disease samples or models against controls
Resource: http://www.ncbi.nlm.nih.gov/geo/

Up-regulated or higher (200):
ACTR3B ADAMDEC1 AIM2 ANLN ANP32E APOBEC3B ART3 ASF1B ASPM ATAD2 AURKA BCL11A BCL2A1 BLM BORA BUB1B C5orf46 CALML5 CBS CCDC167 CCL20 CCNA2 CCNB1 CCNE2 CDC20
CDC45 CDC6 CDC7 CDCA3 CDCA5 CDCA7 CDCA8 CDK1 CDKN3 CENPA CENPE CENPF CENPW CEP55 CKAP2L CKS2 CMPK2 COL10A1 COL11A1 COL2A1 COL9A3 COTL1 CT83 CTHRC1 CTPS1
CTXN1 CXCL10 CXCL11 CXCL9 DCBLD1 DEPDC1 DLGAP5 DNER DTL E2F3 ELOVL4 EN1 EPRS1 EZH2 FABP5 FANCI FCGR1BP FIRRM FNDC1 FOXC1 FOXM1 FSCN1 GAS2L3 GGH GINS1
GJB2 GPR158 GRB14 HJURP HMGB3 HMMR HORMAD1 IFI44L IL12RB2 INAVA INHBA ISG15 KCNK5 KDELR3 KHDRBS3 KIF11 KIF14 KIF15 KIF18A KIF18B KIF20A KIF2C KIF4A KLRG2 KPNA2
KRT81 LAMP3 LEMD1 LMNB1 LOC100134361 LOC100290215 LOC100505730 LOC100507239 LYZ MAD2L1 MCM2 MCUB MELK MFAP2 MKI67 MMP1 MMP13 MMP9 MSLN MX1 MYBL2 NCAN NCAPD2 NCAPG NDC80
NEK2 NFE2L3 NMU NUF2 NUSAP1 OIP5 ORC6 OTUD6B OVOS2P PBK PGBD5 PIMREG PLAAT1 PPP1R14C PRAME PRC1 PRSS33 PSAT1 PSRC1 PTH2R PTTG1 QPCT RACGAP1 RAD21 RAD51AP1
RASD2 RMI2 RNASEH2A RNF182 RPL39L RRM2 RSAD2 RUMY4 S100A1 S100A7 S100P SACK1D SCRG1 SERPINB2 SGO2 SHC4 SHCBP1 SIX3 SLC12A8 SLC7A5 SOX11 SOX8 SPC25 SQLE STIL
TACC3 TAFA5 TCAM1P TCF19 TEAD4 TMEM158 TMEM45A TMSB15A TNFSF13B TNFSF4 TOP2A TPX2 TRIM59 TRIP13 TTK UBD UBE2C UBE2S UBE2T UGT8 UHRF1 WFDC21P ZNF367 ZWILCH ZWINT

Down-regulated or lower (400):
ABCA6, ABCC11, ABLIM3, ACADSB, ACCS, ACKR1, ACOX2, ACSM3, ACTA2, ADAMTS15, ADAMTS5, ADGRA2, ADH1B, ADHFE1, ADIPOQ, ADIRF, ADRA2A, AFAP1L2, AGR2, AGR3, AK5, AKR1B10, AKR1C3, ALCAM, ALDH1A1,
ALDH3B2, ALOX15B, AMIGO2, AMT, ANG, ANKRD29, ANKRD30A, ANO1, ANXA1, AOC3, AOX1, APCDD1, APOD, AQP1, AR, AREG, ARHGAP36, ARL4A, ATOSA, AZGP1, BBOX1, BHLHE40, BMP4, C14orf132, C16orf89,
C1orf226, C4A, C9orf152, CA12, CA4, CALML3, CAMK2N1, CAPN8, CARMN, CAV1, CAVIN2, CBX7, CCDC74A, CCDC80, CCL14, CCL21, CCL28, CCN1, CD200, CD248, CD34, CDH1, CDH5, CDO1, CES1,
CFD, CFH, CFI, CHRDL1, CIRBP, CITED1, CLCA2, CLDN11, CLDN5, CLDN8, CLEC3B, CLIC6, CLU, CMYA5, CNN1, COL15A1, COL17A1, COL4A5, COL6A6, COX7A1, CPA3, CPB1, CPE, CPLX1, CPXM1,
CRACR2B, CSRNP1, CSRP1, CTSG, CX3CL1, CXCL12, CXCL14, CYP26A1, CYP2B6, CYP4X1, CYP4Z2P, DACH1, DCN, DEFB1, DHCR24, DHRS2, DIRAS3, DLK1, DNAJC12, DNALI1, DPT, DUSP4, DUSP5, DUSP6, DYNLRB2,
EBF1, ECI2, ECRG4, EFEMP1, EFHD1, EGF, EGFLAM, EGR1, EGR2, EGR3, EHD2, EIF4EBP3, ELAPOR1, EMCN, ENPP2, ENTREP1, EPB41L4A-AS1, EPHX2, ERBB4, EVL, FABP4, FAM110C, FAM13B, FBLN5, FBP1,
FCGBP, FGF1, FHL1, FHL2, FHOD3, FLRT3, FMO1, FMO2, FMOD, FOS, FOSB, FOXA1, FRMD6, FTO, FXYD1, G0S2, GALNT6, GATA3, GEM, GFRA1, GGTLC1, GHR, GLT8D2, GPD1L, GPIHBP1,
GPR160, GPRASP1, GPRASP2, GPX3, GRAMD2B, GRP, GSTM1, GSTM2, GSTM3, GSTM5, HBA1, HBB, HCAR3, HEPACAM2, HLF, HMGCS2, HOXA5, HPGD, HSD17B2, HSD17B8, HSPB6, IGF1, IGF2, IGFBP2, IGFBP4,
IGFBP6, IGSF10, IL17B, IL33, INHBB, INMT, IRS1, IRX1, IRX5, ITGA3, ITGA7, ITGB6, ITIH2, ITIH5, ITM2A, JAM2, JCHAIN, KCNMB1, KIF13B, KIT, KLF4, KLHL13, KLK5, KMT2A, KRT14,
KRT15, KRT18, KRT5, LAMB2, LAMB3, LHFPL6, LMOD1, LOC100131541, LOC100131564, LOC100131993, LOC100272216, LOC100286909, LOC100505614, LOC100507248, LOC151878, LRP2, LRRN4CL, LTBP2, LTF, LYVE1, MAB21L1, MAMDC2, MAOA, MAPT, MAST4,
MATN2, MEIS2, MEOX1, MFAP4, MIR100HG, MIR205HG, MLPH, MME, MST1, MUC1, MUCL1, MYH11, MYO5C, MYOF, NAT1, NBEA, NDN, NDNF, NEAT1, NGFR, NME5, NOSTRIN, NOVA1, NPY1R, NR2F1,
NR4A2, NTN4, NTRK2, OGN, OLFM4, OLFML1, OLFML2A, OLFML3, OPRPN, OSR1, OXTR, P4HTM, PAMR1, PCDHB5, PDE2A, PDGFD, PDGFRL, PDLIM1, PDZK1, PELI2, PENK, PGLYRP2, PGR, PHYHD1, PI15,
PIGR, PIK3R1, PIP, PLAT, PLIN1, PLIN4, PLPP3, PLSCR4, PON3, PPP1R14A, PREX1, PRICKLE2, PROS1, PTGDS, PTHLH, PTN, PTPRT, RAI2, RASSF6, REEP6, RERG, RNASE4, RNF39, RPS16P5, SAA2,
SAMD5, SCARA5, SCGB1D2, SCGB2A1, SCGB2A2, SCGB3A1, SCN4B, SCUBE2, SEMA3C, SEMA3G, SEMA5A, SERHL, SERHL2, SERPINA5, SERPING1, SERTAD3, SETBP1, SH3BGRL2, SHE, SIDT1, SLC27A3, SLC28A3, SLC39A6, SLC7A3, SLIT2,
SOCS2, SPARCL1, SPRY2, SRARP, SRPX, STAC2, STC1, STC2, STEAP2, SYBU, SYTL2, TAC1, TAGLN, TBC1D9, TCEAL7, TCIM, TCN1, TFAP2B, TFF1, TFF3, TFPI2, TGFBR3, THRSP, TIMP4, TLE2,
TMEM178A, TMTC1, TNS2, TNXB, TRIL, TRIM68, TSHZ2, TSPAN1, TSPAN7, TSPAN8, TTC36, UGT2B28, VAV3, VEGFD, VIPR1, WIF1, WLS, XDH, XIST, ZBTB16, ZCCHC24, ZFP36, ZG16B, ZNF204P, ZNF662

Gene set: sporadic breast cancer DOID-8029 human GSE3744 sample 979
Study: GSE3744
